# Taz New Hub Vegf GSE94860 1

Organism: Mus musculus
Source: Enrichr library RNAseq Automatic GEO Signatures Mouse
Set type: genes differentially expressed between conditions of a GEO RNA-seq study

Up-regulated or higher (250):
6430548M08Rik, Abca7, Abtb2, Ackr2, Acvrl1, Adam15, Adamts1, Adamts8, Adgre5, Adgrl2, Adgrl4, AI661453, Ampd3, Ankrd33b, Anxa11, Anxa7, Arap2, Arfgap3, Arfip1, Arhgef3, Arl4a, Atg12, Bag2, Baiap2, BC028528,
Bcar3, Bcl6b, Bdkrb2, Bicd2, Btg1, Capg, Capn2, Carhsp1, Caskin2, Ccdc154, Ccm2l, Ccng1, Ccny, Cd34, Cd81, Cdc42ep2, Cdc42ep4, Cdh5, Cdkn1a, Cdo1, Cish, Ckb, Clic4, Clic5, Cmklr1,
Col18a1, Colgalt2, Commd3, Cpeb2, Creb5, Crip1, Crmp1, Cthrc1, Ctla2a, Cttnbp2nl, Cxcl12, Cyyr1, Dcun1d3, Dcxr, Ddit4, Def6, Dgka, Dglucy, Dlgap4, Dusp3, Dusp8, Dync1i1, Ecm1, Ecscr, Eda2r,
Eeig2, Efnb2, Efr3b, Emcn, Eml1, Endod1, Ephx1, Eps8, Ercc5, Esr1, Etl4, Ets1, Exoc4, Fam110a, Fas, Fes, Frmd4b, Fut8, Fxyd5, Fyn, Fzd4, Fzd6, Ganc, Gch1, Gcnt2,
Gimap4, Gimap6, Gimap8, Gja4, Gmfg, Golm1, Gpcpd1, Gpr161, Gse1, Hecw2, Helz2, Hlx, Hopx, Hsdl2, Htra1, Icam2, Id1, Ier5l, Insr, Ints6l, Itga6, Itm2a, Jag1, Jag2, Jam2,
Jcad, Jup, Kitl, Ldaf1, Lmna, Lrrc49, Lrrn3, Ltbp4, Ly6a, Ly6c1, Lzts1, Magix, Map4, Mapkapk3, Mcam, Mdm2, Micall2, Midn, Mmrn2, Mtmr6, Mtus1, Mxd4, Nbeal2, Nckap5l, Ndrg1,
Nebl, Nes, Nhsl3, Nid2, Nkd1, Nos2, Nostrin, Notch4, Nrp2, Nt5dc3, Ntng2, Osbpl1a, Pacs1, Palm, Pcdh17, Pdlim7, Phactr2, Phlda3, Phldb1, Piezo2, Pik3r3, Pkn3, Plat, Plekha1, Ppef1,
Prkcb, Prkce, Prr18, Prrg3, Prss23, Ptger1, Pttg1ip, Rab6a, Rara, Rasgrp3, Rhoc, Rhpn2, Rps6ka2, Rtl8a, Rtl8b, Rtl8c, Sbno2, Sema3g, Sema4c, Sema7a, Sesn2, Sgms1, Sh3kbp1, Shank3, Sigirr,
Skil, Slc12a5, Slc19a2, Slc20a1, Slc25a24, Slc29a4, Slc2a9, Slc36a1, Slc5a6, Slc6a6, Slco2a1, Slfn3, Slfn5, Smarca2, Smoc2, Sorbs3, Sox13, Sox17, Sox7, Spata13, St6galnac4, Stom, Susd6, Tacc1, Tcim,
Tdrd7, Tead4, Polk, Tgfa, Timp3, Tinagl1, Tlr3, Tmem198b, Tmem65, Tollip, Tpgs2, Trim24, Trp53inp1, Tspan13, Ucp2, Unc5b, Vgll4, Vim, Wfdc1, Zbtb4, Zbtb46, Zfand2a, Zfp365, Zmat3, Zyx

Down-regulated or lower (250):
A530016L24Rik, Abca1, Abhd17c, Ablim1, Ackr3, Aco1, Actn1, Adgrf5, Adgrg6, Adgrl3, Adissp, Ajuba, Amotl2, Angpt2, Anks1b, Ap2b1, Apln, Apod, Arl6ip5, Arx, Arxes1, Arxes2, Atic, AU021092, Bcl2l1,
Best1, Bgn, Bri3bp, Bspry, Bub1b, Ca4, Cadm1, Calr, Ccdc194, Cchcr1, Ccn1, Ccn2, Cd109, Cdca8, Cdh11, Cdh2, Cdk14, Cdkl1, Cdt1, Ces2b, Chac1, Chd3, Chl1, Chrnb1, Chst9,
Clec14a, Cnksr3, Col4a3, Crim1, Csf1, Cst3, Ctdsp2, Ctps1, Cyfip2, Dcx, Ddah1, Ddb1, Dipk1b, Dpysl3, Duox2, Edn1, Edn3, Efnb3, Ehd1, Eif3f, Eng, Epb41, Epha3, Epor, Erbb2,
Esm1, F5, Fam13a, Fam20c, Fam43a, Far2, Fbln1, Fgfbp1, Flnb, Flvcr2, Fn1, Frem1, Frmd6, Frzb, Fxyd6, Fzd1, Galnt15, Gatm, Gmpr, Gpx8, Grb7, Gstm2, Gstt2, H2ac7, Hid1,
Hmga1, Hspa12b, Hspd1, Hsph1, Ica1l, Idh2, Igsf5, Ism1, Itga3, Kank4, Kcna5, Kntc1, Laptm4b, Lats2, Lmnb1, Lmo7, Lpar6, Lpo, Lrp4, Lrp5, Ly75, M6pr, Mafb, Man2a1, Man2b2,
Map7, Matn4, Mcm2, Mcm5, Mcm7, Meox1, Mki67, Mmrn1, Mrrf, Mthfd1, Mvb12b, Mxra8, Mybl2, Myh10, Myl12a, Myo10, Myo1c, Myzap, Ndnf, Nectin2, Nnt, Nox4, Npm1, Nrxn3, Nxn,
Olig2, Pals2, Parva, Pawr, Pcx, Pdia5, Pear1, Pfkfb3, Phgdh, Pitrm1, Plagl1, Plekhh2, Plxna2, Plxna4, Pnpla7, Ppm1l, Prkch, Prr5, Prtg, Prune1, Prxl2a, Psat1, Ptprb, Rab11fip1, Rarres1,
Rassf9, Rflnb, Rhod, Rin1, Rnaseh2c, Rnd1, Rnf144a, Robo4, Rras2, Rrm1, Scgb3a1, Scn8a, Scrn1, Sdc1, Selenom, Serpina3g, Serpinb6b, Sp5, Sh3bp5, Shb, Shmt1, Shroom2, Shroom3, Slc12a7, Slc16a1,
Slc16a4, Slc1a4, Slc25a10, Slc31a1, Slc38a5, Slc4a4, Slc6a1, Slco1a4, Slco4a1, Sned1, Sox12, Spon1, Spred3, Sptan1, Sqor, Stard5, Suclg2, Sult1a1, Synpo2, Tlcd3a, Tlcd3b, Tln2, Tmem132a, Tmem158, Tmem176b,
Tmem37, Tmem51, Tnc, Tnfaip8, Tnk2, Top2a, Tpcn1, Tpd52l1, Tril, Trip6, Trpm6, Tspan6, Tspan9, Tubb3, Txndc5, Uck2, Uhrf1, Vars1, Vash1, Wtip, Wwtr1, Yap1, Zbtb12, Zfp423, Zfp521

Study: GSE94860
